# LJP006 MCF10A 24H-BI-2536-0.37

Organism: Homo sapiens
Source: Enrichr library LINCS L1000 Chem Pert
Set type: genes differentially expressed after treatment with a drug or compound
Resource: https://clue.io/

Up-regulated or higher (82):
- PEG10 (paternally expressed 10)
- GABARAPL2 (GABA type A receptor associated protein like 2)
- CRISPLD2 (cysteine rich secretory protein LCCL domain containing 2)
- GLRX (glutaredoxin)
- NTS (neurotensin)
- CLDN10 (claudin 10)
- PMP22 (peripheral myelin protein 22)
- C4BPA (complement component 4 binding protein alpha)
- CCDC85B (coiled-coil domain containing 85B)
- TUBA1A (tubulin alpha 1a)
- STXBP1 (syntaxin binding protein 1)
- PPP1R13B (protein phosphatase 1 regulatory subunit 13B)
- LCN2 (lipocalin 2)
- SMYD3 (SET and MYND domain containing 3)
- KIF2C (kinesin family member 2C)
- MAGED1 (MAGE family member D1)
- CRIP1 (cysteine rich protein 1)
- ASAH1 (N-acylsphingosine amidohydrolase 1)
- LXN (latexin)
- SFTPC (surfactant protein C)
- JCHAIN (joining chain of multimeric IgA and IgM)
- RPS4Y1 (ribosomal protein S4 Y-linked 1)
- PRAF2 (PRA1 domain family member 2)
- PBXIP1 (PBX homeobox interacting protein 1)
- COL9A3 (collagen type IX alpha 3 chain)
- ATP1B1 (ATPase Na+/K+ transporting subunit beta 1)
- TMEM59 (transmembrane protein 59)
- FGG (fibrinogen gamma chain)
- IFI27 (interferon alpha inducible protein 27)
- ASMTL (acetylserotonin O-methyltransferase like)
- ISG15 (ISG15 ubiquitin like modifier)
- GSTZ1 (glutathione S-transferase zeta 1)
- LGMN (legumain)
- GALNT2 (polypeptide N-acetylgalactosaminyltransferase 2)
- MSLN (mesothelin)
- FGB (fibrinogen beta chain)
- COMP (cartilage oligomeric matrix protein)
- ID2 (inhibitor of DNA binding 2)
- TCF4 (transcription factor 4)
- LUM (lumican)
- TMEM45A (transmembrane protein 45A)
- C14orf132 (chromosome 14 open reading frame 132)
- THBS2 (thrombospondin 2)
- SULF1 (sulfatase 1)
- STAT1 (signal transducer and activator of transcription 1)
- DAAM1 (dishevelled associated activator of morphogenesis 1)
- BNIP3L (BCL2 interacting protein 3 like)
- WBP1L (WW domain binding protein 1 like)
- CALM1 (calmodulin 1)
- EAPP (E2F associated phosphoprotein)
- COL11A1 (collagen type XI alpha 1 chain)
- SFTPB (surfactant protein B)
- TNS3 (tensin 3)
- RGS4 (regulator of G protein signaling 4)
- P4HTM (prolyl 4-hydroxylase, transmembrane)
- CD9 (CD9 molecule)
- AKR7A2 (aldo-keto reductase family 7 member A2)
- DCN (decorin)
- DUSP10 (dual specificity phosphatase 10)
- AGR2 (anterior gradient 2, protein disulphide isomerase family member)
- SFTPA2 (surfactant protein A2)
- LDOC1 (LDOC1 regulator of NFKB signaling)
- POU2AF1 (POU class 2 homeobox associating factor 1)
- GPR137B (G protein-coupled receptor 137B)
- MAN2B1 (mannosidase alpha class 2B member 1)
- SOX9 (SRY-box transcription factor 9)
- LEF1 (lymphoid enhancer binding factor 1)
- ITGBL1 (integrin subunit beta like 1)
- PAPSS1 (3'-phosphoadenosine 5'-phosphosulfate synthase 1)
- FGA (fibrinogen alpha chain)
- ITGAV (integrin subunit alpha V)
- IFI6 (interferon alpha inducible protein 6)
- SC5D (sterol-C5-desaturase)
- PCCB (propionyl-CoA carboxylase subunit beta)
- SPTSSA (serine palmitoyltransferase small subunit A)
- SCNN1A (sodium channel epithelial 1 subunit alpha)
- ALDOC (aldolase, fructose-bisphosphate C)
- SH3BGRL (SH3 domain binding glutamate rich protein like)
- BAMBI (BMP and activin membrane bound inhibitor)
- CEMIP2 (cell migration inducing hyaluronidase 2)
- SPON1 (spondin 1)
- H1-2 (H1.2 linker histone, cluster member)

Down-regulated or lower (74):
- ADRB2 (adrenoceptor beta 2)
- ALDH1A3 (aldehyde dehydrogenase 1 family member A3)
- ANXA1 (annexin A1)
- ARL4C (ARF like GTPase 4C)
- AZGP1 (alpha-2-glycoprotein 1, zinc-binding)
- BACE2 (beta-secretase 2)
- C6orf62 (chromosome 6 open reading frame 62)
- CA12 (carbonic anhydrase 12)
- CA2 (carbonic anhydrase 2)
- CAMK2N1 (calcium/calmodulin dependent protein kinase II inhibitor 1)
- CAV1 (caveolin 1)
- CAV2 (caveolin 2)
- CCDC86 (coiled-coil domain containing 86)
- CCND2 (cyclin D2)
- CCNE2 (cyclin E2)
- CD24 (CD24 molecule)
- CDC25A (cell division cycle 25A)
- CEBPD (CCAAT enhancer binding protein delta)
- CFD (complement factor D)
- COL4A2 (collagen type IV alpha 2 chain)
- CSTA (cystatin A)
- CXCL14 (C-X-C motif chemokine ligand 14)
- CXCL3 (C-X-C motif chemokine ligand 3)
- EIF5A (eukaryotic translation initiation factor 5A)
- ENO1 (enolase 1)
- ENPEP (glutamyl aminopeptidase)
- FAS (Fas cell surface death receptor)
- FBN2 (fibrillin 2)
- FEN1 (flap structure-specific endonuclease 1)
- FOSL1 (FOS like 1, AP-1 transcription factor subunit)
- FST (follistatin)
- GBP1 (guanylate binding protein 1)
- GDF15 (growth differentiation factor 15)
- GPX3 (glutathione peroxidase 3)
- GUCY1A1 (guanylate cyclase 1 soluble subunit alpha 1)
- HACD3 (3-hydroxyacyl-CoA dehydratase 3)
- HMGA2 (high mobility group AT-hook 2)
- HOMER3 (homer scaffold protein 3)
- IARS1 (isoleucyl-tRNA synthetase 1)
- IFITM3 (interferon induced transmembrane protein 3)
- IFRD2 (interferon related developmental regulator 2)
- IL1B (interleukin 1 beta)
- KRT5 (keratin 5)
- MAPK13 (mitogen-activated protein kinase 13)
- MYBL2 (MYB proto-oncogene like 2)
- NETO2 (neuropilin and tolloid like 2)
- NIBAN1 (niban apoptosis regulator 1)
- NME4 (NME/NM23 nucleoside diphosphate kinase 4)
- P3H2 (prolyl 3-hydroxylase 2)
- PITX1 (paired like homeodomain 1)
- PLAC8 (placenta associated 8)
- PPIF (peptidylprolyl isomerase F)
- PSMB8 (proteasome 20S subunit beta 8)
- PTGER3 (prostaglandin E receptor 3)
- PYCR1 (pyrroline-5-carboxylate reductase 1)
- RAD23B (RAD23 nucleotide excision repair protein B)
- RND3 (Rho family GTPase 3)
- SERPINB2 (serpin family B member 2)
- SLC16A1 (solute carrier family 16 member 1)
- SLC29A1 (solute carrier family 29 member 1 (Augustine blood group))
- SMAGP (small cell adhesion glycoprotein)
- SPRY2 (sprouty RTK signaling antagonist 2)
- SRSF1 (serine and arginine rich splicing factor 1)
- STAP2 (signal transducing adaptor family member 2)
- SVIL (supervillin)
- TARP (TCR gamma alternate reading frame protein)
- TGFB1I1 (transforming growth factor beta 1 induced transcript 1)
- TRIP6 (thyroid hormone receptor interactor 6)
- TSPAN4 (tetraspanin 4)
- TWIST1 (twist family bHLH transcription factor 1)
- VEGFA (vascular endothelial growth factor A)
- WARS1 (tryptophanyl-tRNA synthetase 1)
- XIST (X inactive specific transcript)
- ZEB1 (zinc finger E-box binding homeobox 1)
